# AA-66-YY32_0.1uM

Organism: Homo sapiens
Source: Harmonizome dataset NIBR DRUG-seq U2OS MoA Box Gene Expression Profiles
Set type: drug perturbation
Association: gene-drug perturbation associations by differential expression of gene following drug perturbation
Measurement: gene expression by RNA-seq

Dose=0.1uM, Serazapine, 5-HT2A Antagonists targeting HTR2A (Novartis, 60677)

Increased expression (6):
PPDPF, RHOG, PHPT1, TRMT112, RNASEH2C, RPL8

Decreased expression (1):
SRSF10

Link: https://pubchem.ncbi.nlm.nih.gov/compound/60677
